# 6hr ketoconazole

Organism: Rattus norvegicus
Source: Enrichr library TG GATES 2020
Set type: genes differentially expressed in rat or human cells and tissues after a compound
Resource: https://toxico.nibiohn.go.jp/english/

Genes (100):
- Alas1 (5'-aminolevulinate synthase 1)
- Anxa3 (annexin A3)
- Por (cytochrome p450 oxidoreductase)
- Atosa (atos homolog A)
- Bhlha15 (basic helix-loop-helix family, member a15)
- Brcc3-ps7 (BRCA1/BRCA2-containing complex, subunit 3, pseudogene 7)
- Cdc42ep4 (CDC42 effector protein 4)
- Cdpf1 (cysteine rich, DPF motif domain containing 1)
- Chd1l (chromodomain helicase DNA binding protein 1-like)
- Chka (choline kinase alpha)
- Ciapin1 (cytokine induced apoptosis inhibitor 1)
- Cish (cytokine inducible SH2-containing protein)
- Cobl (cordon-bleu WH2 repeat protein)
- Cotl1 (coactosin-like F-actin binding protein 1)
- Cxcl13 (C-X-C motif chemokine ligand 13)
- Cyp1a1 (cytochrome P450, family 1, subfamily a, polypeptide 1)
- Cyp1a2 (cytochrome P450, family 1, subfamily a, polypeptide 2)
- Cyp26a1 (cytochrome P450, family 26, subfamily a, polypeptide 1)
- Cyp26b1 (cytochrome P450, family 26, subfamily b, polypeptide 1)
- Daam1 (dishevelled associated activator of morphogenesis 1)
- Dact1 (dishevelled-binding antagonist of beta-catenin 1)
- Dact2 (dishevelled-binding antagonist of beta-catenin 2)
- Dixdc1 (DIX domain containing 1)
- Dusp1 (dual specificity phosphatase 1)
- Dynlt3 (dynein light chain Tctex-type 3)
- Eeig2 (EEIG family member 2)
- Efna1 (ephrin A1)
- Esrrg (estrogen-related receptor gamma)
- Exph5 (exophilin 5)
- Fabp5 (fatty acid binding protein 5)
- Fan1 (FANCD2 and FANCI associated nuclease 1)
- Fnip1 (folliculin interacting protein 1)
- Foxa1 (forkhead box A1)
- Foxa2 (forkhead box A2)
- Foxo3 (forkhead box O3)
- Gbp7 (guanylate binding protein 7)
- Gck (glucokinase)
- Gclc (glutamate-cysteine ligase, catalytic subunit)
- Gclm (glutamate cysteine ligase, modifier subunit)
- Gcnt4 (glucosaminyl (N-acetyl) transferase 4)
- Greb1l (GREB1 like retinoic acid receptor coactivator)
- Hhex (hematopoietically expressed homeobox)
- Hnrnpa1 (heterogeneous nuclear ribonucleoprotein A1)
- Ier2 (immediate early response 2)
- Il1b (interleukin 1 beta)
- Impa2 (inositol monophosphatase 2)
- Inhba (inhibin subunit beta A)
- Irf2bp2 (interferon regulatory factor 2 binding protein 2)
- Jun (Jun proto-oncogene, AP-1 transcription factor subunit)
- Junb (JunB proto-oncogene, AP-1 transcription factor subunit)
- Kiaa1671 (KIAA1671 homolog)
- Klf15 (KLF transcription factor 15)
- Klf2 (KLF transcription factor 2)
- Lhfpl2 (LHFPL tetraspan subfamily member 2)
- LOC100910973 (uncharacterized LOC100910973)
- LOC102546432
- LOC102549203 (uncharacterized LOC102549203)
- Lrat (lecithin retinol acyltransferase)
- Mafb (MAF bZIP transcription factor B)
- Mdh1 (malate dehydrogenase 1)
- Mex3b (mex-3 RNA binding family member B)
- Mical2 (microtubule associated monooxygenase, calponin and LIM domain containing 2)
- Myc (MYC proto-oncogene, bHLH transcription factor)
- Nampt (nicotinamide phosphoribosyltransferase)
- Nedd9 (neural precursor cell expressed, developmentally down-regulated 9)
- Net1 (neuroepithelial cell transforming 1)
- Nfil3 (nuclear factor, interleukin 3 regulated)
- Nr0b2 (nuclear receptor subfamily 0, group B, member 2)
- Paip1 (poly(A) binding protein interacting protein 1)
- Pdk4 (pyruvate dehydrogenase kinase 4)
- Pdlim1 (PDZ and LIM domain 1)
- Plekha4 (pleckstrin homology domain containing A4)
- Ppp1r10 (protein phosphatase 1, regulatory subunit 10)
- Ptgis (prostaglandin I2 synthase)
- Rb1 (RB transcriptional corepressor 1)
- Rbm15 (RNA binding motif protein 15)
- Rora (RAR-related orphan receptor A)
- Rprm (reprimo, TP53 dependent G2 arrest mediator homolog)
- RPS4L
- Rsrp1 (arginine and serine rich protein 1)
- Rtp3 (receptor (chemosensory) transporter protein 3)
- S1pr1 (sphingosine-1-phosphate receptor 1)
- Sez6 (seizure related 6 homolog)
- Slc15a2 (solute carrier family 15 member 2)
- Slc35e3 (solute carrier family 35, member E3)
- Slc45a3 (solute carrier family 45, member 3)
- Stambpl1 (STAM binding protein-like 1)
- Svil (supervillin)
- Tfrc (transferrin receptor)
- Tmem144 (transmembrane protein 144)
- Tmem184c (transmembrane protein 184C)
- Tsc22d3 (TSC22 domain family, member 3)
- Tsku (tsukushi, small leucine rich proteoglycan)
- Tstd3 (thiosulfate sulfurtransferase like domain containing 3)
- Usp2 (ubiquitin specific peptidase 2)
- Veph1 (ventricular zone expressed PH domain-containing 1)
- Vgll4 (vestigial-like family member 4)
- Wsb1 (WD repeat and SOCS box-containing 1)
- Zfp189 (zinc finger protein 189)
- Zfp36l1 (zinc finger protein 36, C3H type-like 1)
